Set: AR knockdown 96h PC3
Species: Homo sapiens
Database: Enrichr library L1000 Kinase and GPCR Perturbations
Set type: genes differentially expressed after knockdown, knockout, mutation or overexpression of the named gene
Resource: https://clue.io/

Up-regulated or higher (300):
ZIM2, ABTB2, EDA, PVR, VDAC1, OR1F2P, COLQ, FGF22, ZNF518A, FUT6, PSG6, GRTP1, RLBP1, HSD3B1, TBX1, TREH, JPH3, ADARB2, CLDN18, CCDC121, GPX5, BMP10, OLAH, TRMU, HPCAL4,
DHX34, RPS19, MAMLD1, DCTN1, ZNF3, TGFBR1, WSCD2, ZNF335, THAP3, SGCD, NEUROD4, DLG2, PPP4R2, TBX4, CCN4, EFNA2, IFNA1, DRD1, TTPAL, ADRB1, SQSTM1, ERICH1, SPTBN5, UBA52, TWF2,
N4BP1, TRPC6, SLC24A2, NTN1, FOXO4, GABRQ, BUD31, BRD1, CNOT4, MAFK, NR2C2, ARFGEF2, KIF1C, DCC, SLC12A5, TBR1, TBXA2R, CDH8, TMC7, RBM48, GAPDH, LOC145678, SLC52A1, CHRNB1, ITCH,
VEZT, KCNV1, OR7E19P, AFF3, TRIM2, PSG9, MT1X, CAPN10, GOLGA8G, KNL1, DTNA, NFKB2, NRG2, CLEC16A, CCZ1, RPS3, RS1, SBSPON, CARD14, CCT8L2, KLK14, KISS1, VPS53, IL36A, MICALL1,
RPL9, PSG2, GRM3, TRPC5, BMP5, RMND5A, ARHGDIG, ADAMTS6, KRT8P12, KNOP1, WDR55, PLLP, MTNR1A, CCP110, PCDHA10, PRR34, OGA, CDKL1, MUSK, MKRN3, GLRA2, SLC38A7, ELOA2, LOC257152, FSCN2,
SSTR1, TRMO, LRRC36, OTUD7B, LY6G6E, CTNNA3, MEGF6, GUCY1A2, PRDM2, MAU2, NYX, MSX2, KHDRBS2, MT2A, SEC14L3, TBX10, ALDOC, ATP2B3, SYNGR1, PPP4R4, IMPG1, CGGBP1, NPC1L1, IL5RA, CHML,
AUTS2, SSTR3, CNTN2, LOC100287483, EDA2R, TAOK2, TRMT9B, DOCK9, CHAT, MEAK7, SPATA6L, MED14, FUT9, TBC1D29P, PSG11, SPP1, MIR622, TMLHE, PRO2964, MOS, RRAGC, OR7C1, CLTC, RPS4X, MGAT1,
CAMK1G, HIF3A, TSR1, PCDH11X, LARGE1, PAX1, ADRB3, ACTG1, HNF4A, LZTS1, DOCK5, PGK1, NEUROG3, MAGEB4, IGHG1, PTPRR, GPR107, ZKSCAN5, SMG6, GARNL3, SLC12A4, RPA4, LCOR, TUBA1C, LMAN2,
SRCAP, PEX5L, GPR63, OBP2A, DMRT1, ZNF654, ABHD8, YIPF1, FN3K, SBF1, WWC1, TMEM144, GPR85, OR10C1, SH3PXD2A, NPFF, ASMTL-AS1, EPB41L4A, CACNA1G, MACO1, FSTL4, RGR, MIER2, TRAF3IP2, PSAP,
PSG1, FGF20, SPPL2B, LLPH, PURG, ATP6V1D, PAX7, HABP4, ALDOA, C22orf31, CLCN4, PAX3, B3GALT2, PRKAG2, BRAF, MYOG, TBX5, GPR25, CEP250, SIRT4, H4C8, DAB1, CAV3, RXRG, CFAP68,
LINC01587, CNKSR2, CTSD, TNNI3K, LRRC3, HP, RPS16, KCNMB3, RAB40A, ZNF343, FAM204A, SMNDC1, NEUROD2, S100G, PSG3, PRKAA2, PRKAB2, SEMA3D, BLCAP, PFKL, LOC100506571, ONECUT2, BFAR, TRPC4AP, ADCY2,
ARID3A, IDI2-AS1, ZNF614, CA7, ZNF79, SMG1, HTR2A, RBMXL2, ADAMTSL4, RASGRF1, AKAP6, SSX7, SNX29P2, TBL2, ZFP2, GRIP1, OR11A1, NDOR1, PDE4D, ETV3, PIN1P1, CD22, CRYBG2, BFSP2, GTPBP4

Down-regulated or lower (300):
MPHOSPH9, FABP2, PADI4, UNC119, EEF2KMT, INTS3, FARS2, ZFR2, WASHC5, TUBA8, NPVF, CDC45, PRKACG, ST6GAL1, UBAP2L, ZNF250, TAS2R13, FSHB, AKAP4, TMEM80, ARL4D, EHMT2, AQP7, IL17A, ENTPD5,
ANKMY1, CRHR1, MYO7B, XIST, PSME3IP1, RECQL4, SURF2, ABO, OAZ3, RSPH6A, ICMT, SMIM2, EMC1, HNRNPDL, RFXAP, BOK, MTNR1B, EYA3, PPWD1, HAP1, IRS4, SLC67A2, BAD, KDM4D, BRF1,
SMC4, FH, H2AX, FANCA, FOSL1, TMPO, ADAM18, PARP1, RABL3, LRRC14, PREX2, PAPOLG, TMEM39B, SIGLEC7, CIITA, SLC25A30, RPL35A, CCDC85B, LMAN1L, HCFC1, RPL19, PRDM16, MT1H, SACM1L, HTR6,
DNAAF8, MYBL2, PNLIPRP1, GABARAPL3, TRMT5, EIF2D, IQCE, STAT5B, PTGER3, DCAF1, CRYGC, PHAF1, MAP2K5, KCNC2, CLEC1A, E2F1, ASF1B, TUBA3C, SNTB2, PDE7B, NAGA, TXNRD2, KATNB1, RBBP9, NPHS1,
ACOT11, UTP18, FBXO21, LRRC75B, DUSP22, EFNA5, TNKS, GNRHR, NAG18, CZIB, GHSR, HROB, CACNA1C, CLCN1, TOP3A, NPR2, QPCTL, DUS2, PFAS, GPR45, CD33, WDR74, NPHP4, RAD51, ZNF221,
CYLC2, CCDC86, TNFSF12, SPTBN4, TRBV10-2, PRODH2, PLA2R1, EIF5, CHRNB3, PNPO, CDC23, LINC01711, DNM1, DHRS7, PBOV1, SOX14, OR5I1, METTL5, BCKDHB, TTC12, FGF16, XRCC3, TADA2A, NMBR, RGS11,
PSTPIP1, WDR62, WRNIP1, ANAPC13, NKX6-1, RPL36A, ZNF839, SLC17A1, OR12D2, IKZF2, CDC27, POU4F3, GABRG3, C3orf36, RUVBL1, SIRPB1, APOBEC3G, NOSIP, HDGF, EXTL3, CMKLR1, AP3S2, IPO9, LPAR3, POLD3,
SLC30A4, H4C13, CCHCR1, FOXN3-AS2, PLK4, NASP, SCIN, PTPRN, OGG1, CPLX2, MORC1, MUTYH, UBQLN3, IFNA4, GNPDA1, LINC00474, HMGN2, SLC19A4P, HAUS5, RHO, KCNA4, ZIC4, MROH7, DRICH1, TEDC2,
HCG4B, CHST8, TSBP1, PRY, ARMCX4, EFCAB6, SUV39H1, EEF1G, DHODH, CIB2, RRP8, MTNAP1, THRA, CASP10, HNRNPA3P1, PRKCA, AGK, ZFY, YIF1B, DDO, ERAP1, HGC6.3, DPF1, NUP85, IFNA7,
CNTLN, TIMM9, IFNA6, AKAP5, REEP2, OR52A1, NOL6, DR1, IL9, C2CD5, IPO8, EFCAB11, TACR2, TEX261, AMELY, KCNJ1, SPIN2A, MRPS16, SIVA1, PCYT1A, CNGB1, ROM1, JAK3, VPS45, CNTNAP3B,
MTCL2, FAM86C1P, COMMD4, RPS15A, PGM5, KCNH6, SARDH, ARSB, USP29, STMN3, LOC100129648, SYT5, EPRS1, EPHA5, ZNF8, PSKH1, RO60, C11orf21, ELAC2, ALK, CDKAL1, HFE, PDIA2, DZIP1, FAM182B,
TAS2R4, SIRT5, OR2J2, PAFAH2, PPP1R2C, COQ3, EZH1, SLC35B1, MAST2, LOC80054, CLCN2, NME8, FANCG, NUP188, GLRA1, CADM4, PRPF31, DPEP2, ARL2, AOAH, PCNX2, SART1, FOXE3, DALRD3, FNTB
